Organism: Mus musculus
Source: Enrichr library Gene Perturbations from GEO
Set type: genes differentially expressed after knockdown, knockout, mutation or overexpression of the named gene
Resource: http://www.ncbi.nlm.nih.gov/geo/

Up-regulated or higher (386):
Rps6ka6, Gss, C030034E14Rik, Syt13, Hmox1, Cd55, Tbx4, Sema7a, Fth1, Slc22a23, E030030I06Rik, Npm3-ps1, Ccl3, Plcxd2, Tafa5, Tyrobp, Pgap4, Fbxo33, Nfkbia, Ifi30, Arhgdib, Trim30a, Aif1, Slc2a1, Il11,
Fosl1, Polk, Cd80, Abcc4, Mgst1, Nrn1, Rnd1, Selenbp1, Ppbp, 1200016E24RIK, Fcgr3, Plscr2, Ptges, Comp, Ripor2, Rprm, Dcaf4, Lpxn, Ca13, Slc48a1, Gprc5a, Dmxl2, Tfpi2, Arrdc3, Ifit2,
Sbsn, Tnfrsf21, Cxcl1, Thbd, Mmp13, Cavin2, Tdrp, Bnip3, H3c15, Slco4a1, Ereg, Upp1, Mt2, Mmp12, Ms4a6b, Errfi1, Perp, Ccl6, Cbr3, M1ap, Pcdh7, Anxa8, Hsd3b7, C1qb, Gprc5b,
Npnt, Mt1, Zfp52, LOC100505173, Taldo1, Csf1, Erdr1x, Fcer1g, Cobll1, Dnajc12, Def6, Syt17, 2010300F17Rik, Frzb, Cd48, C1qc, Retsat, Il1rl1, Klf10, Ackr3, Egln3, Gbe1, Saa3, Lrrc8d, Angptl4,
Kcnn4, Ogfrl1, Bdnf, Ctsh, Mocos, Ldhb, Styk1, 9230114K14Rik, Ikbkg, Sncg, Glul, Ly86, Pir, Alox5ap, BB144871, Pcdh20, Retreg1, Itgb2, Kcne4, Polr1has, Lum, C3ar1, Dusp4, Ptgr1, Serpinb2,
Gzmd, Aqp1, Nek3, Rsbn1, Thsd7a, Fabp4, Fcgr4, Mapk13, Camk1d, Gpnmb, Adh1, Akap1, Cybb, Ugt1a10, Epha2, Igsf6, Inka2, Rassf6, Elovl4, Srgn, Cd34, Id1, Ugdh, Ccl2, Nabp1,
Cxcl3, Lpl, Aldh1a1, Prg4, Ngf, Klf4, Cirbp, 2010204K13Rik, Ctss, Foxg1, Rab20, Ano1, Mtmr10, Col2a1, Ankrd37, Higd1c, Hilpda, Cd36, Sdcbp2, Rgs16, Cd14, Ampd3, Cdk5rap1, Coch, Hoatz,
Klf2, Adora2b, Plp1, Lyz1, Cd52, Lgals3, Dlx2, LOC100038947, Zic1, St3gal6, Adss1, Inha, Krt20, Glrx, Sirpb1a, Dynap, Sord, Tatdn2, Acvrl1, C3, Chst7, Celf4, Neat1, Pdpn, Fam229b,
Cpxm1, Dyrk3, 1200015M12Rik, Creg1, Gsta4, Ccl9, Marco, Hspa1a, Cck, Gap43, Rab32, Shtn1, Clec4d, Itga6, Atf3, Milr1, Nudt12, Lrg1, Adipoq, Smyd4, Selenop, Pparg, Gchfr, Tgfbr3, Cited2,
Lilrb4a, Pld4, Wdr89, E430024C06RIK, Ttc12, Mrc1, Gch1, Mup7, Mmp3, Wfdc2, Blvrb, Plek, Ccl7, Rasgrp3, Gzme, Ms4a6d, Slc6a15, Lrp11, Fgf7, Lce1h, Gpr149, Suox, Ier3, Hs3st1, Ccl5,
Cxcl2, Gstk1, Tslp, Cgref1, Ddit4l, Trf, Mcpt8, Zfp874a, Tor4a, Gm1976, Ccnd1, Dcxr, Atp23, Bex1, Slc37a2, Il1a, Kitl, Wfdc17, Tiparp, 3930401B19Rik, Msr1, Ptpre, Clu, Nceh1, Penk,
Pfkfb3, Rap1gap2, Rgs17, Hmga1b, Mapkapk3, Crct1, Pf4, Lyz2, Stab1, Aldh1a7, Prl2c2, Abcb1b, Plpp3, Stmn2, Hspa1b, Cfd, Clec7a, Dtwd1, Clec4n, Zfand2a, Usp18, Ccdc122, Nqo1, Ptgs2, Ica1l,
Adgre1, Alas1, Hebp1, Fpr1, Serpine2, Pdk4, Pierce1, Hmga2-ps1, Ankrd28, Atp6v0e2, Tmem14a, Srxn1, Rab30, Cpeb1, Ahrr, Cyp4a12a, Star, Cd300lb, Tnfrsf10b, Hp, Tnfsf9, Procr, Sertad1, Dlk2, Adam8,
Zfp146, Areg, Esd, Ptpn22, 2200002D01Rik, Tmem106a, Cyp2j6, Tmem37, Esm1, U90926, Cyb5a, Fgfbp3, Id4, Tbc1d2, Cmklr2, Cyp2f2, Ndrg1, Nptx1, Krt10, Icam1, Mpeg1, Cdkn1a, Prl3a1, Dennd2c, Serpinb9b,
Cxcl5, Mab21l3, Gsta1, Mmp10, Fmn2, Cd68, Nrros, Slc40a1, Sox2, Ramp3, Zfp365, Prkar2b, Apoe, Grk5, Sema3c, Angptl7, Gsto2, Cd274, Mthfsl, Mdm2, Orai2, Nipal1, Adm, Gclm, Klhl42,
Emilin2, Slc11a1, Bcl2a1a, Crip2, Rev1, Abtb3, Tlr13, Havcr2, Tinagl1, Cadm1, Parvb

Down-regulated or lower (214):
Acat3, Cd248, Olfml3, Kdelr3, Fap, H19, Hey1, Heyl, Cdkn2b, Medag, Tgfb2, Lss, Ccn4, Mvd, Shmt2, Fam114a1, Col6a1, Rgl1, Aldh1a2, Glce, Tnmd, Cyb5r1, Pkp1, Stard4, Tenm3,
Creb3l1, Tent5a, Col3a1, Zfp532, Tgfbi, Rcn3, Epha3, Rnf150, Tmem119, Slit3, Cd207, Ccdc80, Mthfd2, Ldlr, Card10, Prkd1, Aldh1l2, Igfbp6, Slc7a5, Pde5a, Pth1r, Isoc1, Mirg, Nap1l5, Vldlr,
Fbln5, Rtl3, Sprr1a, Shox2, Gucy1b1, Cyp51, Fads2, Asns, Copz2, Cthrc1, Lce1f, Rbp1, Sorcs2, Insig1, Trib3, Nfil3, Col6a3, Coro2b, Dmrta2, Arid5a, Acat2, Dnm3os, Kctd15, Col1a1, Tgfb3,
Prag1, Pck2, Aspn, A730054J21Rik, Mex3b, Cdc42ep1, Gm4076, Pde8b, Rgs4, Sqle, Htra1, Kif26b, Npr3, Dkk3, Col5a1, Pdgfrb, Col1a2, Serpina3g, Adamts4, Cdr2, Psat1, Egr1, Ldb2, Tnc, Hmgcs1,
Fbn2, LOC100505027, Idi1, Sec16b, Zbtb18, Fmod, Eln, Tanc1, Slc6a9, Myh9, Niban1, Gmppb, Crispld2, Loxl1, Gpt2, Phf10, Csrp2, Nrep, Pdgfrl, Cplx2, Bach2, LOC106740, D15Wsu126e, Fbxo32, Pdgfc,
Rgcc, Lsp1, Mei4, Hey2, Casp12, Postn, Dhcr24, B830012L14Rik, Furin, Pappa, Aldh1a3, Lars1, Myo7a, Ddx3y, Tppp3, Abi3bp, Fbn1, C1qtnf3, Pcsk9, Dact1, Gjb2, Plpp5, Fn1, Ccn3, Gjb3,
Maged1, Pcdh11x, Fibin, Cpne8, Ogn, Zfp469, Col6a2, Chac1, Gpc4, Septin5, Col11a1, Pycr1, Psph, Dach2, Mfap4, Aldh18a1, Meox1, Tnfrsf11b, Rpl22l1, Pgm5, Eprs1, Egr2, Spry1, Camk2n1, Col8a2,
Hs6st1, 2310076G05Rik, Agap1, 9630050E16Rik, Lonp1, Sox11, Slc7a11, Slc7a3, Npas4, Atp8b1, Gfra1, Apobr, Avpr1a, Scd2, Ankrd52, Klhl29, Ice1, Nupr1, Ptn, Mdfic, Sec24d, Adamtsl3, 2810455D13Rik, 9630010G10Rik, Adamts6,
Atf5, Ccn5, Sec23a, Cth, Tubb3, Col27a1, Lrrc17, Thbs3, Rflnb, Sars1, Snord123, Acot2, Cpa6, Fgf21

Set: Cebpg KO mouse GSE47777 sample 3104
Study: GSE47777
